PNU-0251126-4711
Homo sapiens, Harmonizome dataset CMAP Signatures of Differentially Expressed Genes for Small Molecules

Set type: small molecule perturbation
Association: gene-small molecule associations by differential expression of gene following small molecule perturbation
Measurement: gene expression by microarray

Increased expression (100):
- HOXD9 (homeobox D9)
- ABCC3 (ATP binding cassette subfamily C member 3)
- FAS (Fas cell surface death receptor)
- CFLAR (CASP8 and FADD like apoptosis regulator)
- BTG2 (BTG anti-proliferation factor 2)
- SMARCD3 (SWI/SNF related BAF chromatin remodeling complex subunit D3)
- RB1 (RB transcriptional corepressor 1)
- NF2 (NF2, moesin-ezrin-radixin like (MERLIN) tumor suppressor)
- PAWR (pro-apoptotic WT1 regulator)
- PARD6B (par-6 family cell polarity regulator beta)
- TRBC1 (T cell receptor beta constant 1)
- SEC14L5 (SEC14 like lipid binding 5)
- ANGEL2 (angel homolog 2)
- HS6ST1 (heparan sulfate 6-O-sulfotransferase 1)
- B4GALT1 (beta-1,4-galactosyltransferase 1)
- AJAP1 (adherens junctions associated protein 1)
- ZNF286A (zinc finger protein 286A)
- BMP1 (bone morphogenetic protein 1)
- WSB1 (WD repeat and SOCS box containing 1)
- CREM (cAMP responsive element modulator)
- OSGIN1 (oxidative stress induced growth inhibitor 1)
- ETV5 (ETS variant transcription factor 5)
- DNMT3A (DNA methyltransferase 3 alpha)
- INO80D (INO80 complex subunit D)
- MAP2K5 (mitogen-activated protein kinase kinase 5)
- ARL2BP (ARF like GTPase 2 binding protein)
- SCN11A (sodium voltage-gated channel alpha subunit 11)
- COLGALT2 (collagen beta(1-O)galactosyltransferase 2)
- DCBLD2 (discoidin, CUB and LCCL domain containing 2)
- EGR3 (early growth response 3)
- ATG2A (autophagy related 2A)
- ZNF652 (zinc finger protein 652)
- C10orf95 (chromosome 10 open reading frame 95)
- GPATCH4 (G-patch domain containing 4 (gene/pseudogene))
- GIT2 (GIT ArfGAP 2)
- ZNF767P (zinc finger family member 767, pseudogene)
- SYCE1L (synaptonemal complex central element protein 1 like)
- FBXL7 (F-box and leucine rich repeat protein 7)
- HOXA10 (homeobox A10)
- ITGA7 (integrin subunit alpha 7)
- VWA5A (von Willebrand factor A domain containing 5A)
- ICAM1 (intercellular adhesion molecule 1)
- MAFF (MAF bZIP transcription factor F)
- WNT6 (Wnt family member 6)
- IL6ST (interleukin 6 cytokine family signal transducer)
- THNSL1 (threonine synthase like 1)
- PLAAT2 (phospholipase A and acyltransferase 2)
- KAZALD1 (Kazal type serine peptidase inhibitor domain 1)
- AKR1C1 (aldo-keto reductase family 1 member C1)
- FH (fumarate hydratase)
- PTP4A3 (protein tyrosine phosphatase 4A3)
- STOML1 (stomatin like 1)
- KDM6A (lysine demethylase 6A)
- HNRNPH1 (heterogeneous nuclear ribonucleoprotein H1)
- AGFG1 (ArfGAP with FG repeats 1)
- FHL1 (four and a half LIM domains 1)
- RALGPS2 (Ral GEF with PH domain and SH3 binding motif 2)
- NRP2 (neuropilin 2)
- CDC14A (cell division cycle 14A)
- DCTN2 (dynactin subunit 2)
- GTPBP1 (GTP binding protein 1)
- ING4 (inhibitor of growth family member 4)
- ARTN (artemin)
- SC5D (sterol-C5-desaturase)
- GRIP2 (glutamate receptor interacting protein 2)
- SLC23A2 (solute carrier family 23 member 2)
- CD58 (CD58 molecule)
- CXCR4 (C-X-C motif chemokine receptor 4)
- KLF8 (KLF transcription factor 8)
- ALDOB (aldolase, fructose-bisphosphate B)
- NBL1 (NBL1, DAN family BMP antagonist)
- RANBP1 (RAN binding protein 1)
- RRAGD (Ras related GTP binding D)
- TAPBP (TAP binding protein)
- CHST8 (carbohydrate sulfotransferase 8)
- SLC7A11 (solute carrier family 7 member 11)
- LOC157562
- SLC9A5 (solute carrier family 9 member A5)
- JAK3 (Janus kinase 3)
- TCP11L1 (t-complex 11 like 1)
- C1orf56 (chromosome 1 open reading frame 56)
- HSP90B1 (heat shock protein 90 beta family member 1)
- EMP3 (epithelial membrane protein 3 (MAM blood group))
- KCTD7 (potassium channel tetramerization domain containing 7)
- HFE (homeostatic iron regulator)
- MBTPS2 (membrane bound transcription factor peptidase, site 2)
- SSPN (sarcospan)
- LOC100286895 (cell division cycle 27 homolog pseudogene)
- INPP1 (inositol polyphosphate-1-phosphatase)
- CLIC2 (CLIC family member 2)
- TMPRSS4 (transmembrane serine protease 4)
- PDPR (pyruvate dehydrogenase phosphatase regulatory subunit)
- EDEM3 (ER degradation enhancing alpha-mannosidase like protein 3)
- PMS2P3 (PMS1 homolog 2, mismatch repair system component pseudogene 3)
- RSL1D1 (ribosomal L1 domain containing 1)
- THSD4 (thrombospondin type 1 domain containing 4)
- COQ8B (coenzyme Q8B)
- RBMS2 (RNA binding motif single stranded interacting protein 2)
- SENP5 (SUMO specific peptidase 5)
- RNF125 (ring finger protein 125)

Decreased expression (96):
ARHGAP4, BMP4, C5, CCNG2, CDHR2, CEL, CENPE, CHST11, CNR2, CUZD1, CXADR, CYP1A1, CYP26A1, DDX54, DNAJC28, DNALI1, DOC2A, ELOA2, EPHA4, ERCC6, ERN2, FBXW4P1, GEMIN8, GLRA1, GMPR,
GNG4, GPR27, GPRC5C, GTF2A1, H1-3, H2BC15, HAMP, HIVEP3, HOXC10, HOXC8, HSPB6, IKZF5, KIF13A, KLHL25, KPNA5, KRI1, KRT31, LHX6, LINC03124, LMNB1, MAP3K1, MBL1P, MFGE8, MRNIP, N4BP3,
NACA2, NAG18, NHERF2, NOL10, OGFRL1, PAIP2B, PDE12, PDE6B, PHLPP1, PIM2, PITX2, PMEL, PPP1R3C, PRKACG, PRR4, PTPRCAP, RAD54L2, RNASEL, S100A9, SAA3P, SAMD9, SCML2, SCN1B, SIK1, SMTN,
SPAG4, SPINK1, SPTLC3, STEAP4, STRN, TCTN1, TCTN2, TDRD12, TENT5C, TIGD6, TMEM212, TRPC5, VASH1, VGF, WDR91, ZBTB44, ZNF165, ZNF37BP, ZNF446, ZNF675, ZNF804A
